Set: Aptiganel
Species: Homo sapiens
Database: Enrichr library LINCS L1000 Chem Pert Consensus Sigs
Set type: genes differentially expressed after treatment with a drug or compound
Resource: https://maayanlab.cloud/sigcom-lincs/#/Download

Up-regulated or higher (244):
DTX4, DDX21, AP5M1, CPS1, HSD17B2, ALDH1A1, CPE, AGR2, RNH1, ZIC1, OGG1, NPM1, MMP19, HSPA2, EPCAM, SPARC, YBX3, MARCKSL1, BSPRY, ANKRD28, STK39, NUSAP1, PLEKHJ1, CLEC2B, RAMP1,
XPO7, CSTB, DRAM1, UST, COL15A1, CRNKL1, KMO, ADARB1, EPS8, PCNA, LY86, SMARCA2, GRB10, TNFSF10, SLC1A1, BPHL, ST18, KRT18, RPS5, DEGS1, DPP8, HNRNPA3, SNCA, PHACTR2, TCAF1,
HOMER1, TSPAN8, SLC7A5, RBPMS, PROM1, LAT2, MN1, DAB2, MUC5B, NSA2, IRF8, SLC7A1, FZD6, PCCA, SKAP2, TNS3, CHN1, FAIM, FRY, REG1A, PRP4K, HAL, BTF3, TSPAN1, CXCL3,
PPP1CC, BPIFA1, TMEM45A, SPRY1, MCF2L, CCNG1, RBM8A, SLC15A2, IL6R, PKIG, MTUS1, CXCL13, CXCL2, INPP5F, SGCE, PAM, PODXL, SH3BP4, LZTFL1, RASA4, TCEAL2, GRAMD1C, COMMD10, PSG5, SEMA5A,
PBX1, SCGB2A2, PIGP, ANKRD10, OPA1, GSTM3, CALU, RRAS2, NFIB, DSP, LYZ, PERP, IFNGR1, ENAH, TTC3, CGA, STATH, HTN3, RIN2, TIMM9, PXMP2, PDZK1IP1, SDC2, ALDH6A1, CSTA,
HSPA1A, MITF, RBKS, BASP1, ADAMDEC1, FAP, EGR3, UBR7, LGALS2, GSDME, ICA1, SERPINF1, ABCG2, GRAMD2B, FAM3C, DCXR, HSPA6, TIMM22, ARHGEF10, SSPN, UBR2, HOPX, LYRM4, TSPAN4, DMBT1,
SLC38A2, COL6A3, THBS4, ARID5B, HSPB8, HSP90AA1, DEFA5, CREB3L1, ASCL1, RBM47, HMGN1, TCEAL9, RPL14, HLA-DQA1, LTA4H, BRINP3, HLTF, BCHE, RPL29, OLR1, SON, GMDS, PPIC, ERMP1, GREM1,
MSMB, TMT1A, FGF13, RPL36, ODAM, SPCS1, ANO10, CLEC5A, MFAP5, HACD1, SNRPB, MSRB2, DKK3, PLCB1, ENTPD3, DHTKD1, GPER1, KIT, NUP133, CLTB, SLC39A14, PLS3, ZFC3H1, TESC, PLXNC1,
SNAI2, ITM2A, ALDH18A1, GPNMB, CA6, CD200, PLA2G7, TWF2, PLPPR4, PYCR1, ANPEP, MOXD1, NPDC1, CNN1, TUBB2A, TFF1, GK, PRNP, PLA2G2A, DMD, TXN, CST1, SLC25A46, BAG3, MEIS1,
RNASET2, CACNA1D, HOOK2, SLC19A2, ADGRG2, SCN3A, LAMB1, CPVL, STK26, ADAM28, TSC22D3, DAPK1, KANK1, PRB4, CYP1A1, SIK1, SLC38A1, ALDH2, AKT3

Down-regulated or lower (248):
ABCB6, ACP2, ACSL1, ACSM3, ADRM1, AEBP1, ALDH1A3, ANXA1, AOC1, APLP1, AQP3, ARID1A, ARPP19, ATMIN, BAHCC1, BCAP31, BHLHE40, BID, BIRC2, BIRC3, BSCL2, C1GALT1, CCDC86, CCDC92, CCN3,
CCNA1, CD52, CD96, CDC20, CDC40, CDC42, CDK11A, CDK19, CDK9, CDR2L, CHAC1, CHD8, CHI3L1, CLGN, CLU, CNDP2, CNOT4, COLEC12, COQ8A, CPB1, CRABP2, CSF2RB, CTNND1, CTSS, CTSZ,
CUEDC1, CXCL6, CYP4B1, DACT1, DCK, DDR2, DEPTOR, DERL2, DNAJC15, DOK5, ECHDC2, EEF1A2, EFNB2, EIF1AY, EIF5A, ELF4, ELOVL1, ENPP4, EPHB2, ESM1, EXT1, FABP5, FANCI, FMO3, FTO,
FZD1, GABRE, GALC, GAP43, GATAD2A, GCLM, GID8, GIMAP4, GIMAP6, GPM6B, GPX7, GRIA2, GSTK1, HCLS1, HEATR1, HIRA, HOXD1, HP, HTATIP2, ICAM2, IER2, IFI44, IFI6, IFIT2, IFIT5,
IFNAR1, IGFBP2, IGLL1, INTS3, ISG15, ISG20, ITGA5, ITGB3, ITGB4, JUND, KCNK1, KDM5D, KLF10, KLK6, KLK8, KLRB1, KRT15, LAPTM5, LEF1, LGALS1, LGALS3BP, LIPG, LRIG1, LRRC47, LTB,
MAGEA4, MAL, MAP1B, MAP7D1, MAPK1, MICALL1, MICU2, MID1IP1, MINK1, MMD, MMP10, MMP2, MPPED2, MRPS16, MSLN, MSN, MX1, NAA15, NAV2, NAV3, NCOA3, NEFH, NES, NFE2L1, NGFR,
NID1, NPEPL1, NRCAM, NSDHL, NTRK2, OXA1L, PCCB, PDE4A, PDE8A, PDGFC, PDLIM4, PHLDA1, PIN1, PIR, PKIA, PLAAT3, PLAT, PLEKHM1, PLP1, PNMA8A, PRAME, PRDX2, PRKD2, PRPH, PSAP,
PSMD11, PSTPIP2, PTEN, PTGER4, PTPRC, PUF60, QKI, RAD23B, RAD51C, RAPGEF5, RARRES2, RBM34, RBX1, REC8, RFTN1, RGS3, RND3, RPA2, RPS4Y1, RRS1, RTCA, RTN2, S100A6, S1PR1, SCD,
SCUBE2, SESN1, SFRP1, SFRP4, SH3BGRL3, SLC2A6, SLC61A1, SLIT2, SMAD6, SMG7, SNX10, SORT1, SRGN, STC2, STEAP1B, STMN2, SYNCRIP, SYNM, SYNPO, TAF15, TAX1BP3, THAP11, TIAM1, TIMM8B, TMEM131L,
TMEM176B, TNNC1, TP53I3, TPD52L2, TRIB2, TRIB3, TST, TTN, UBE2J1, UCP2, UPP1, UXS1, VCAM1, VPS28, VTCN1, VWF, YAP1, ZDHHC13, ZFP36L2, ZMIZ1, ZNF185, ZNF274, ZNF45
